Set: CRCGN008_HEPG2_24H:N09
Species: Homo sapiens
Database: Harmonizome dataset Carcinogenome Chemical Perturbation Carcinogenicity Signatures
Description: pyrazinamide 9.9 um perturbation at 24 h in HEPG2 (Carcinogenome)
Set type: small molecule perturbation
Association: gene-small molecule perturbation associations by differential expression of gene following small molecule perturbation
Measurement: gene expression by L1000 assay

Increased expression (23):
LOC122526780, ADRB2, CNPY3, CBR1, NOTCH1, HEBP1, HLA-DRA, UBE2A, EVL, IKBKE, CCDC85B, DDX42, JADE2, CYCS, FOS, ADAT1, TIAM1, SHC1, RRS1, FDFT1, BPHL, ARPC1B, LPAR2

Decreased expression (30):
ALDH1A1 VAT1 CHMP4B IARS2 TLCD3A HERPUD1 LDHD FGFR4 HLA-DMA PKIG ANKRD10 AZGP1 PECR LSM5 FHL2 MTA1 OXA1L ALDH7A1 NRIP1 PRMT7 CASC3 IDH1 LRPAP1 PINLYP ST6GALNAC2
TRAPPC2L ARHGAP4 USP6NL CASP7 CLCN3
